CRCGN009_HEPG2_24H:A08
Homo sapiens, Harmonizome dataset Carcinogenome Chemical Perturbation Carcinogenicity Signatures

propyl gallate 19.9 um perturbation at 24 h in HEPG2 (Carcinogenome)

Set type: small molecule perturbation
Association: gene-small molecule perturbation associations by differential expression of gene following small molecule perturbation
Measurement: gene expression by L1000 assay

Increased expression (47):
- ABHD4 (abhydrolase domain containing 4, N-acyl phospholipase B)
- ABCB6 (ATP binding cassette subfamily B member 6 (LAN blood group))
- RPP38 (ribonuclease P/MRP subunit p38)
- TXNRD1 (thioredoxin reductase 1)
- UGDH (UDP-glucose 6-dehydrogenase)
- ABHD6 (abhydrolase domain containing 6, acylglycerol lipase)
- HMOX1 (heme oxygenase 1)
- P4HA2 (prolyl 4-hydroxylase subunit alpha 2)
- GFOD1 (Gfo/Idh/MocA-like oxidoreductase domain containing 1)
- NOTCH1 (notch receptor 1)
- INTS3 (integrator complex subunit 3)
- SNAP25 (synaptosome associated protein 25)
- P4HTM (prolyl 4-hydroxylase, transmembrane)
- HLA-DMA (major histocompatibility complex, class II, DM alpha)
- STIMATE (STIM activating enhancer)
- ABL1 (ABL proto-oncogene 1, non-receptor tyrosine kinase)
- EVL (Enah/Vasp-like)
- KEAP1 (kelch like ECH associated protein 1)
- MYC (MYC proto-oncogene, bHLH transcription factor)
- SFTPB (surfactant protein B)
- DHRS7 (dehydrogenase/reductase 7)
- CTSL (cathepsin L)
- NUCB2 (nucleobindin 2)
- SATB1 (SATB homeobox 1)
- DDIT4 (DNA damage inducible transcript 4)
- PCK2 (phosphoenolpyruvate carboxykinase 2, mitochondrial)
- ALAS1 (5'-aminolevulinate synthase 1)
- KCNK1 (potassium two pore domain channel subfamily K member 1)
- P4HA1 (prolyl 4-hydroxylase subunit alpha 1)
- SQSTM1 (sequestosome 1)
- MTERF3 (mitochondrial transcription termination factor 3)
- PMM2 (phosphomannomutase 2)
- RPN1 (ribophorin I)
- NOL3 (nucleolar protein 3)
- MTHFD2 (methylenetetrahydrofolate dehydrogenase (NADP+ dependent) 2, methenyltetrahydrofolate cyclohydrolase)
- ZBTB44 (zinc finger and BTB domain containing 44)
- PAQR4 (progestin and adipoQ receptor family member 4)
- PLPP2 (phospholipid phosphatase 2)
- CCP110 (centriolar coiled-coil protein 110)
- TMEM50A (transmembrane protein 50A)
- IKZF1 (IKAROS family zinc finger 1)
- PRR15L (proline rich 15 like)
- SPOCK1 (SPARC (osteonectin), cwcv and kazal like domains proteoglycan 1)
- SIRT3 (sirtuin 3)
- GOLGB1 (golgin B1)
- KIF20A (kinesin family member 20A)
- BNIP3 (BCL2 interacting protein 3)

Decreased expression (49):
LDHD, ST6GALNAC2, SLC35F2, DNM1L, VAT1, TOMM34, PCCB, CD320, CDC20, FABP5, CDKN1B, TCEAL4, PRPF4, IARS2, RSU1, YME1L1, OXA1L, MRPL42, DNAJA3, SPAG4, CDK1, MYL9, PLK1, SNX11, DIABLO,
GTF2A2, MAP4K4, CCDC85B, INPP1, CASP3, HAT1, WASHC4, TSR2, BCAP29, HERPUD1, TUBB6, TPM4, SNX6, NISCH, UBE2C, TOR1A, PLEKHJ1, IER3, HEMK2, CCNA2, ICAM1, HMGCS1, MRPL39, MNAT1
